Gene set: Pc-3 Sirna Sicont Siell2 GSE134214 1
Species: Homo sapiens
Database: Enrichr library RNAseq Automatic GEO Signatures Human
Study: GSE134214
Set type: genes differentially expressed between conditions of a GEO RNA-seq study

Up-regulated or higher (250):
ABCA5, ACE2, ACP7, ADAP1, AIFM2, AJUBA, ANKRD1, APOL1, APOL2, APOL6, ATF3, B2M, B3GNT2, B4GALT5, BATF2, BAZ1A, BCL2L13, BIRC2, BIRC3, BLZF1, BMAL2, BST2, BTG1, BTN3A1, BTN3A3,
C1orf116, C1R, C1S, CASP4, CASP8, CCN1, CCRL2, CD274, CD2AP, CD47, CD68, CDKN1A, CEACAM1, CFLAR, CLDN1, CLTRN, CMPK2, COXFA4L3, CPED1, CRISPLD1, CSF1, CSTB, CTNNBL1, CXCL8, CYTH1,
DDX60, DDX60L, DENND5A, DTX3L, DUSP1, ELF1, ENDOD1, EPGN, ERAP1, ERAP2, FBXO32, FGF5, FNDC3A, GALNT3, GBA1, GBP1, GBP3, GBP4, GBP5, GCH1, GJA1, GLIPR1, GMPR, GPRC5B, GTPBP1,
HARS1, HELZ2, HERC5, HERC6, HLA-A, HLA-B, HLA-C, HLA-E, HLA-F, HPS3, HSH2D, ICAM1, IDO1, IFI16, IFI27, IFI30, IFI35, IFI6, IFIH1, IFIT1, IFIT2, IFIT3, IFIT5, IFITM1, IFITM2,
IFITM3, IGFBP3, IGFBP6, IL2RG, IL32, IL6ST, IL7R, INHBA, IRF1, ISG15, ISG20, ITGA5, ITM2B, JAK2, JUNB, KDM6A, KLF6, LAMB3, LAMP3, LAP3, LGALS3BP, LGMN, LIMA1, LRRC38, LY6E,
MCL1, MICB, MMP13, MX1, MX2, MXD1, MYD88, NAV3, NCF2, NCOA7, NFE2L3, NFKB2, NFKBIA, NLRC5, NMI, NRIP1, NT5C3A, NUB1, OAS1, OAS2, OAS3, OASL, OPTN, PARP12, PARP14,
PARP9, PATL1, PDCD1LG2, PDE4DIP, PDP1, PHF11, PI3, PLA2G4A, PLAAT2, PLAAT4, PLAUR, PLEKHA4, PLK2, PLSCR1, PMAIP1, PML, PNP, PNPT1, PODXL, POLR3C, PRKD2, PRRG4, PSMB8, PSMB9, PSME1,
PSME2, PTPRH, RASGRP3, RBCK1, RGS2, RIGI, RIOK3, RNF149, RP2, RPS6KC1, RSAD2, RTP4, RUBCN, S100A11, SAMD9, SAMD9L, SAMHD1, SAR1A, SAV1, SCN3A, SECTM1, SEMA3A, SEMA3C, SEMA7A, SERPINB1,
SERPINE1, SLC16A2, SLC25A28, SLC41A2, SMCHD1, SOD2, SP100, SP110, SP140L, SRGN, STARD4, STAT1, STING1, TAP1, TAP2, TDRD7, TENT5A, TFPI2, TIMP1, TMEM140, TMEM40, TMEM62, TMEM92, TNFAIP3, TNFAIP6,
TNFAIP8, TNFSF10, TNIP1, TRAFD1, TRANK1, TRIM21, TRIM22, TRIM38, TRIM5, TRIM69, TYMP, UAP1, UBE2L6, UGCG, USP18, USP25, WARS1, WDFY1, XAF1, XKR9, XRN1, ZC3H12A, ZC3HAV1, ZFP36L1, ZNFX1

Down-regulated or lower (250):
ACER3, ADGRA3, ADISSP, AGAP1, ALDH1A3, ALDH3A2, ANLN, ANP32A, ANTXR2, ARHGAP11A, ARL4C, ATP9A, AURKA, BAG3, BHLHE41, BIRC5, BRI3BP, BTBD7, BUB1B, C2CD2, CA12, CABLES1, CAPN2, CAT, CBX5,
CCN2, CCNB1, CDC20, CDCA5, CDK1, CDKN3, CENPA, CENPF, CEP55, CILK1, CIT, CLCN4, CLDN11, CLU, CMBL, CNIH1, COL18A1, COL6A3, COTL1, CPT1A, CREG2, CSRNP3, CTBP2, CUX1, DAP,
DEPDC1, DFFA, DHFR, DLGAP5, DUSP4, EEF1B2, EIF4B, ELL2, ELOVL5, ERGIC1, ETV4, F2RL1, FABP4, FABP5, FAM131B, FAM168B, FAM171A1, FH, FITM2, FOXL1, FOXM1, FOXN3, GALNT10, GALNT2, GATA2,
GLUL, GNG12, H2AZ1, H2AZ2, H3-3A, HACD2, HAS3, HIPK2, HJURP, HLTF, HMGB3, HOXB13, HPGD, ICMT, ID2, IGFBP4, IGFBP5, IL17RD, IL6R, IPO5, IQSEC1, IRAK1, KAZALD1, KCNB1, KCNMA1,
KIF11, KIF14, KIF18B, KIF20A, KIF23, KIF4A, KIF5B, KIFC1, KNL1, LDHB, LGR5, LMNB1, LMNB2, LTBP1, MAD2L1, MAN1A2, MCM3, MCM4, MCM7, MGAT5, MIMS2, MKI67, MLEC, MRC2, MSMP,
MTARC1, MYBL2, MYLK, NCAPD2, NCAPD3, NCAPG2, NEBL, NEFL, NFIX, NGEF, NPTX1, NT5DC2, NTSR1, NUCKS1, NUDT3, NUF2, NUSAP1, ODC1, ORAI2, PAPSS2, PARP1, PBK, PCNA, PCYOX1, PDE1C,
PEG10, PHACTR3, PHF19, PHGDH, PHTF2, PKIA, PKIB, PLK1, PNPLA6, PRC1, PRKAR2A, PRKCA, PRR11, PSD3, PTPRS, PTTG1, PXDN, PYGB, RCN2, RDH10, REEP3, RHOBTB3, RNF157, RPL22, RPL23,
RPL4, RPL7, RPL7L1, RPLP0, RPN2, RPS2, RPS2P5, RPS6, RPSA, RRM1, RRM2, SAPCD2, SCARA3, SELENON, SETD7, SFXN1, SGO2, SHCBP1, SKI, SLC12A2, SLC25A23, SLC26A2, SLC35B4, SLC35F2, SLC38A1,
SLC6A8, SMAD5, SMAD6, SORL1, SPAG5, SPDEF, SPRING1, SRM, STARD7, STMN1, SULF2, TACC1, TBC1D16, TBC1D5, TBL1X, TCF19, TFRC, TLL1, TMEM245, TMX4, TNFRSF11A, TNFRSF21, TOP2A, TPX2, TRHDE,
TRIP13, TSPAN13, TTC19, TTC3, TTL, TUBA1A, TUBB4A, TXNDC5, TYMS, UBE2S, UBE2V1, UBR7, UHRF1, UNC119B, USP12, USP22, VKORC1L1, VPS26B, WDHD1, WNT5A, ZCCHC24, ZNF365, ZNF503, ZNF664, ZWINT
